# LJP005 HEPG2 24H-radicicol-0.37

Organism: Homo sapiens
Source: Enrichr library LINCS L1000 Chem Pert
Set type: genes differentially expressed after treatment with a drug or compound
Resource: https://clue.io/

Up-regulated or higher (67):
- SCNN1A (sodium channel epithelial 1 subunit alpha)
- CD9 (CD9 molecule)
- CPB1 (carboxypeptidase B1)
- GULP1 (GULP PTB domain containing engulfment adaptor 1)
- ABL1 (ABL proto-oncogene 1, non-receptor tyrosine kinase)
- LTF (lactotransferrin)
- LEF1 (lymphoid enhancer binding factor 1)
- BAG3 (BAG cochaperone 3)
- CD36 (CD36 molecule (CD36 blood group))
- TARP (TCR gamma alternate reading frame protein)
- RASSF2 (Ras association domain family member 2)
- CUX2 (cut like homeobox 2)
- ATP1B1 (ATPase Na+/K+ transporting subunit beta 1)
- PCP4 (Purkinje cell protein 4)
- EPHX1 (epoxide hydrolase 1)
- TBC1D8 (TBC1 domain family member 8)
- ZFP36L1 (ZFP36 like 1 zinc finger CCCH-type)
- CKB (creatine kinase B)
- RDH11 (retinol dehydrogenase 11)
- CEACAM5 (CEA cell adhesion molecule 5)
- ZDHHC7 (zDHHC palmitoyltransferase 7)
- BID (BH3 interacting domain death agonist)
- SLC7A11 (solute carrier family 7 member 11)
- NRIP3 (nuclear receptor interacting protein 3)
- MLPH (melanophilin)
- DUSP22 (dual specificity phosphatase 22)
- UGDH (UDP-glucose 6-dehydrogenase)
- CHST15 (carbohydrate sulfotransferase 15)
- FABP4 (fatty acid binding protein 4)
- CLU (clusterin)
- SCGB1A1 (secretoglobin family 1A member 1)
- KRT5 (keratin 5)
- HSPA1A (heat shock protein family A (Hsp70) member 1A)
- CX3CL1 (C-X3-C motif chemokine ligand 1)
- MMP7 (matrix metallopeptidase 7)
- SIRT3 (sirtuin 3)
- TMEM268 (transmembrane protein 268)
- ASMTL (acetylserotonin O-methyltransferase like)
- POLR1D (RNA polymerase I and III subunit D)
- SEMA3C (semaphorin 3C)
- IQCE (IQ motif containing E)
- MGLL (monoglyceride lipase)
- XIST (X inactive specific transcript)
- NUDT9 (nudix hydrolase 9)
- ABHD4 (abhydrolase domain containing 4, N-acyl phospholipase B)
- MKRN1 (makorin ring finger protein 1)
- MECOM (MDS1 and EVI1 complex locus)
- GPRC5A (G protein-coupled receptor class C group 5 member A)
- CTSL (cathepsin L)
- HSPH1 (heat shock protein family H (Hsp110) member 1)
- TNFSF10 (TNF superfamily member 10)
- LAPTM5 (lysosomal protein transmembrane 5)
- CLDN8 (claudin 8)
- CDK2AP1 (cyclin dependent kinase 2 associated protein 1)
- HSPB1 (heat shock protein family B (small) member 1)
- OSBPL2 (oxysterol binding protein like 2)
- UGCG (UDP-glucose ceramide glucosyltransferase)
- WIF1 (Wnt inhibitory factor 1)
- RGS10 (regulator of G protein signaling 10)
- INHBB (inhibin subunit beta B)
- FGF9 (fibroblast growth factor 9)
- TACSTD2 (tumor associated calcium signal transducer 2)
- PIP (prolactin induced protein)
- MSMB (microseminoprotein beta)
- TUBA1A (tubulin alpha 1a)
- SPP1 (secreted phosphoprotein 1)
- ALCAM (activated leukocyte cell adhesion molecule)

Down-regulated or lower (81):
SFRP4, NEAT1, HLA-DPB1, PRDX2, INHBA, CEBPA, CDC6, MCTS1, KRT8, THBS2, SCG5, IGHM, CXCL12, SERPINE2, CXCL9, CCND2, PBK, TAF10, DDX3Y, FABP7, RXYLT1, MAFB, LUM, SULF1, COL1A1,
TAGLN, UBE2C, IGLJ3, EIF1AY, MAF, SUCLG2, DCN, ITM2A, NREP, PRDX4, SRM, ANKRD10, CCNF, SERPINE1, GALE, COL11A1, FRZB, APEX1, TOP2A, CDC20, MRPL12, RBKS, PDE4B, RRM2, CCNA2,
HMMR, MRPS16, FKBP11, HLA-DQB1, CDKN1B, FBN1, EIF5, THTPA, GATM, ASCC3, VCAM1, AMDHD2, CTSK, VCAN, ZWINT, RPA3, LACTB2, IRS2, SLC37A4, CCNE2, SRSF6, RPS27L, C1R, CDK1, PTP4A1,
CDKN3, MS4A6A, MXRA5, TYMS, IFRD2, PDE4DIP
